Organism: Homo sapiens
Source: Harmonizome dataset CMAP Signatures of Differentially Expressed Genes for Small Molecules
Set type: small molecule perturbation
Association: gene-small molecule associations by differential expression of gene following small molecule perturbation
Measurement: gene expression by microarray

Increased expression (99):
- ARAP2 (ArfGAP with RhoGAP domain, ankyrin repeat and PH domain 2)
- ARVCF (ARVCF delta catenin family member)
- AXIN1 (axin 1)
- C8A (complement C8 alpha chain)
- CA4 (carbonic anhydrase 4)
- CBL (Cbl proto-oncogene)
- CBX4 (chromobox 4)
- CD302 (CD302 molecule)
- CDKL1 (cyclin dependent kinase like 1)
- CLTA (clathrin light chain A)
- COMT (catechol-O-methyltransferase)
- CRY2 (cryptochrome circadian regulator 2)
- CYP1B1 (cytochrome P450 family 1 subfamily B member 1)
- CYP20A1 (cytochrome P450 family 20 subfamily A member 1)
- DGAT1 (diacylglycerol O-acyltransferase 1)
- DOK4 (docking protein 4)
- DRD2 (dopamine receptor D2)
- EDA (ectodysplasin A)
- EDNRA (endothelin receptor type A)
- EFNB3 (ephrin B3)
- ELOVL5 (ELOVL fatty acid elongase 5)
- F2R (coagulation factor II thrombin receptor)
- FGFR1 (fibroblast growth factor receptor 1)
- FHL1 (four and a half LIM domains 1)
- FLJ11292
- FOXRED2 (FAD dependent oxidoreductase domain containing 2)
- GAD2 (glutamate decarboxylase 2)
- GGPS1 (geranylgeranyl diphosphate synthase 1)
- GIT1 (GIT ArfGAP 1)
- GIT2 (GIT ArfGAP 2)
- GPER1 (G protein-coupled estrogen receptor 1)
- GPX2 (glutathione peroxidase 2)
- GRB10 (growth factor receptor bound protein 10)
- GSAP (gamma-secretase activating protein)
- GYG2 (glycogenin 2)
- H2AC15 (H2A clustered histone 15)
- HPS1 (HPS1 biogenesis of lysosomal organelles complex 3 subunit 1)
- KCNA5 (potassium voltage-gated channel subfamily A member 5)
- KLK5 (kallikrein related peptidase 5)
- LIG3 (DNA ligase 3)
- LIN7A (lin-7 cell polarity scaffold A)
- LSS (lanosterol synthase)
- LYRM9 (LYR motif containing 9)
- LZTR1 (leucine zipper like post translational regulator 1)
- MAPK14 (mitogen-activated protein kinase 14)
- MC2R (melanocortin 2 receptor)
- MIIP (migration and invasion inhibitory protein)
- MINDY3 (MINDY lysine 48 deubiquitinase 3)
- MLX (MAX dimerization protein MLX)
- N4BP2L2 (NEDD4 binding protein 2 like 2)
- NDST2 (N-deacetylase and N-sulfotransferase 2)
- NDUFA5 (NADH:ubiquinone oxidoreductase subunit A5)
- NF1 (neurofibromin 1)
- NLK (nemo like kinase)
- NTF3 (neurotrophin 3)
- PCM1 (pericentriolar material 1)
- PDE11A (phosphodiesterase 11A)
- PDGFRA (platelet derived growth factor receptor alpha)
- PHC1 (polyhomeotic homolog 1)
- PHF20 (PHD finger protein 20)
- PLCB3 (phospholipase C beta 3)
- PLPPR2 (phospholipid phosphatase related 2)
- PRKAR1B (protein kinase cAMP-dependent type I regulatory subunit beta)
- PRKAR2A (protein kinase cAMP-dependent type II regulatory subunit alpha)
- PTGIS (prostaglandin I2 synthase)
- PTPRCAP (protein tyrosine phosphatase receptor type C associated protein)
- RANBP1 (RAN binding protein 1)
- RBM34 (RNA binding motif protein 34)
- S100A13 (S100 calcium binding protein A13)
- SELL (selectin L)
- SENP6 (SUMO specific peptidase 6)
- SETD1A (SET domain containing 1A, histone lysine methyltransferase)
- SIK3 (SIK family kinase 3)
- SLIT2 (slit guidance ligand 2)
- SMARCA2 (SWI/SNF related BAF chromatin remodeling complex subunit ATPase 2)
- SOX13 (SRY-box transcription factor 13)
- SPAM1 (sperm adhesion molecule 1)
- SPON1 (spondin 1)
- SPRED2 (sprouty related EVH1 domain containing 2)
- SRC (SRC proto-oncogene, non-receptor tyrosine kinase)
- STK17B (serine/threonine kinase 17b)
- SYP (synaptophysin)
- TCF3 (transcription factor 3)
- TMEM183A (transmembrane protein 183A)
- TMPRSS2 (transmembrane serine protease 2)
- TP53I11 (tumor protein p53 inducible protein 11)
- TRAF3IP2 (TRAF3 interacting protein 2)
- TRAK1 (trafficking kinesin protein 1)
- TUBA3C (tubulin alpha 3c)
- UNC119 (unc-119 lipid binding chaperone)
- USP20 (ubiquitin specific peptidase 20)
- VPS13D (vacuolar protein sorting 13 homolog D)
- WDR25 (WD repeat domain 25)
- ZBTB1 (zinc finger and BTB domain containing 1)
- ZDHHC14 (zDHHC palmitoyltransferase 14)
- ZNF324 (zinc finger protein 324)
- ZNF770 (zinc finger protein 770)
- ZNF79 (zinc finger protein 79)
- ZNF862 (zinc finger protein 862)

Decreased expression (99):
- ACSS3 (acyl-CoA synthetase short chain family member 3)
- ACVR2B (activin A receptor type 2B)
- ARHGAP10 (Rho GTPase activating protein 10)
- ATAD5 (ATPase family AAA domain containing 5)
- ATP8B2 (ATPase phospholipid transporting 8B2)
- BCOR (BCL6 corepressor)
- C10orf88 (chromosome 10 open reading frame 88)
- C3orf52 (chromosome 3 open reading frame 52)
- CAPN5 (calpain 5)
- CHST11 (carbohydrate sulfotransferase 11)
- CLDN15 (claudin 15)
- CNKSR1 (connector enhancer of kinase suppressor of Ras 1)
- CRABP1 (cellular retinoic acid binding protein 1)
- CUEDC1 (CUE domain containing 1)
- CYP27B1 (cytochrome P450 family 27 subfamily B member 1)
- DCAF13 (DDB1 and CUL4 associated factor 13)
- DHX35 (DEAH-box helicase 35)
- DIP2A (DIP2 acetate--CoA ligase A)
- DRC4 (dynein regulatory complex subunit 4)
- EFNA3 (ephrin A3)
- ELSPBP1 (epididymal sperm binding protein 1)
- ENTPD7 (ectonucleoside triphosphate diphosphohydrolase 7)
- ERMAP (erythroblast membrane associated protein (Scianna blood group))
- FAAP24 (FA core complex associated protein 24)
- FANCE (FA complementation group E)
- GAMT (guanidinoacetate N-methyltransferase)
- GPATCH1 (G-patch domain containing 1)
- HSD17B1 (hydroxysteroid 17-beta dehydrogenase 1)
- IFT140 (intraflagellar transport 140)
- IGFBP6 (insulin like growth factor binding protein 6)
- IL15RA (interleukin 15 receptor subunit alpha)
- INPP5E (inositol polyphosphate-5-phosphatase E)
- IRF2BP1 (interferon regulatory factor 2 binding protein 1)
- IRF9 (interferon regulatory factor 9)
- KIZ (kizuna centrosomal protein)
- KLF3 (KLF transcription factor 3)
- KLHL26 (kelch like family member 26)
- KRT13 (keratin 13)
- LRP3 (LDL receptor related protein 3)
- MAMLD1 (mastermind like domain containing 1)
- MAP3K20 (mitogen-activated protein kinase kinase kinase 20)
- MAP9 (microtubule associated protein 9)
- MAPKBP1 (mitogen-activated protein kinase binding protein 1)
- MBTD1 (mbt domain containing 1)
- METTL2B (methyltransferase 2B, tRNA N3-cytidine)
- MITF (melanocyte inducing transcription factor)
- MOCS3 (molybdenum cofactor synthesis 3)
- MRNIP (MRN complex interacting protein)
- MT1H (metallothionein 1H)
- MTA2 (metastasis associated 1 family member 2)
- MXD3 (MAX dimerization protein 3)
- MYL5 (myosin light chain 5)
- NECAP2 (NECAP endocytosis associated 2)
- NKAIN1 (sodium/potassium transporting ATPase interacting 1)
- NUP62CL (nucleoporin 62 C-terminal like)
- PARP12 (poly(ADP-ribose) polymerase family member 12)
- PGP (phosphoglycolate phosphatase)
- POLL (DNA polymerase lambda)
- PSTPIP2 (proline-serine-threonine phosphatase interacting protein 2)
- PTDSS2 (phosphatidylserine synthase 2)
- RAD54L (RAD54 like)
- RASAL1 (RAS protein activator like 1)
- RASSF1 (Ras association domain family member 1)
- REM1 (RRAD and GEM like GTPase 1)
- RGP1 (RGP1 partner of RAB6A GEF complex)
- RIN2 (Ras and Rab interactor 2)
- RPL13P5 (ribosomal protein L13 pseudogene 5)
- RPS6KA4 (ribosomal protein S6 kinase A4)
- RWDD3 (RWD domain containing 3)
- SCAP (SREBF chaperone)
- SEC61A2 (SEC61 translocon subunit alpha 2)
- SFMBT1 (Scm like with four mbt domains 1)
- SH3GLB2 (SH3 domain containing GRB2 like, endophilin B2)
- SKA1 (spindle and kinetochore associated complex subunit 1)
- SKIC2 (SKI2 subunit of superkiller complex)
- SLC12A7 (solute carrier family 12 member 7)
- SLC16A6 (solute carrier family 16 member 6)
- SLC35C1 (solute carrier family 35 member C1)
- SLC35H1 (solute carrier family 35 member H1)
- SLC46A3 (solute carrier family 46 member 3)
- SNAI2 (snail family transcriptional repressor 2)
- STBD1 (starch binding domain 1)
- THBS3 (thrombospondin 3)
- TMEM115 (transmembrane protein 115)
- TMEM212 (transmembrane protein 212)
- TMEM62 (transmembrane protein 62)
- TPST2 (tyrosylprotein sulfotransferase 2)
- TRIM5 (tripartite motif containing 5)
- TRMT2A (tRNA methyltransferase 2A)
- TTLL1 (TTL family tubulin polyglutamylase complex subunit L1)
- UBXN8 (UBX domain protein 8)
- WDR4 (WDR4 tRNA N7-guanosine methyltransferase non-catalytic subunit)
- ZC3H3 (zinc finger CCCH-type containing 3)
- ZFP69B (ZFP69 zinc finger protein B)
- ZKSCAN4 (zinc finger with KRAB and SCAN domains 4)
- ZMYM3 (zinc finger MYM-type containing 3)
- ZNF219 (zinc finger protein 219)
- ZNF268 (zinc finger protein 268)
- ZNF668 (zinc finger protein 668)

Gene set: laudanosine-7030
